Organism: Homo sapiens
Source: Enrichr library LINCS L1000 Chem Pert
Set type: genes differentially expressed after treatment with a drug or compound
Resource: https://clue.io/

Up-regulated or higher (11):
ATP1B1 CDC14A CUL5 DKK3 FBXO9 NRP1 PPFIBP2 PTGDR TCP11L1 USP7 XRCC4

Down-regulated or lower (11):
CYP1A1, AOX1, HESX1, VIPAS39, MTERF3, ABHD5, ALDOB, ME2, BLOC1S1, EPHA3, HCG4

Gene set: CPC015 MCF7 6H-alfuzosin hydrochloride-10.0
